# beta-escin-3807

Organism: Homo sapiens
Source: Harmonizome dataset CMAP Signatures of Differentially Expressed Genes for Small Molecules
Set type: small molecule perturbation
Association: gene-small molecule associations by differential expression of gene following small molecule perturbation
Measurement: gene expression by microarray

Increased expression (99):
KITLG, BAAT, FOSB, RRAD, EXPH5, RRP12, H2BC8, GRM7, NDOR1, HTR1D, BMP2, CD52, RMND5A, RND1, CDK13, FOS, APOL2, UNC13A, DUSP1, CD6, NEURL1, GNPTAB, LAMB4, DDIT4, RUNX1T1,
MAPK8IP3, MAGI2, TMPRSS6, DIO2, ZNF235, CD200, PDIA2, UBR4, PRKCB, COPE, RAB26, CA5B, CADM1, CEACAM7, AJAP1, HMOX1, ATF3, GNL3LP1, PTGIS, ATF5, STC2, CXCL2, NR1H4, LCOR, ACVR1B,
TLX2, EGR1, TSPAN8, LPL, FBXW10B, GEM, IL1RN, ATP10A, CPLX2, FLOT1, TGFB1, OR1F2P, MEGF6, JUND, ZZEF1, CADM3, H3C11, IL6, PGM5, HSPA6, GPR85, PKD1L1-AS1, NUP50, PPBP, OR7A10,
CCDC198, ARC, ZFPM2, PDE4DIP, CDKN1C, H1-3, SMG7, FGF4, TTLL1, HNF4A, IL5RA, RRN3P1, ARTN, SULT4A1, IGSF6, CSPG4, NEAT1, CCDC181, PKNOX2, PDE6C, HLF, IL24, JUN, CAMKK2

Decreased expression (99):
BCL11B PMCHL1 ZNF219 THRAP3 GSDMD ADAP2 ANKH LIMS2 RARS1 PODNL1 HOXC10 GREB1L LIN7B KIFC3 PRB3 GPRIN2 TBL1XR1 PIGZ COL9A2 KATNIP GRB7 HCFC1 IL1RAPL2 TENM4 PAIP2B
CAMKMT HOXC5 ZNF137P RNF125 SALL2 SCUBE3 SMR3A CEP83 DHRS9 DBF4B SIRT6 AMT TET3 TSKU APOBEC2 PIGQ HOXA7 RAB36 ST6GALNAC2 FAM184A PLEKHG6 AGO4 ZNF573 SLC9A8 REEP1
QPCTL KLHL25 TFCP2L1 ZNF334 NDP CHRNB1 PTPRU HDAC11 DPY19L2P2 EML4 FAT4 AGPAT4 IRF2BP1 AKAP5 THRB PER3 PADI1 EXD3 ROBO3 RNF2 TCEAL2 HOXC4 FMO4 IL33 THNSL1
KIAA0513 C1R CNNM1 SPTBN2 IDI2-AS1 CRYBG1 ACADSB ZNF552 ATXN2 GPR21 NPIPB3 RPH3A ACADS ECM1 SOX30 GPR4 MEFV TRIB2 ELP6 CBX8 LOC157562 FBXO46 C1RL FRS3
